BRD-K52911425_GDC-0941_A375_24_h_10_um
Homo sapiens, Harmonizome dataset LINCS L1000 CMAP Signatures of Differentially Expressed Genes for Small Molecules

Set type: small molecule perturbation
Association: gene-small molecule associations by differential expression of gene following small molecule perturbation
Measurement: gene expression by L1000 assay

Increased expression (123):
1060P11.3 ABCA5 AHNAK2 ANXA4 APOD ASAH1 ASS1 ATP5MC2 ATP9A C14orf132 CALCOCO1 CAMK2N1 CAMLG CAPN3 CARMIL1 CAST CCNB1IP1 CCNG1 CD55 CDIPT CEACAM6 CFB COMP CTSB CTSK
DAB2 DCN DENND2D DIAPH2 EPHA3 EPS8 ESD ETV1 F5 FAP FOXO4 GABARAP GDF15 GOLGA8A GPNMB GPR137B GRN H2AC6 H2BC5 HERC6 HIGD2A HLA-E HMGA2 HMOX1 HNRNPH1
IDS IFITM1 IGBP1 IGF2R IMPDH2 IRS2 ITPR3 KDSR KLF5 KRT23 LCN2 LETMD1 LGALS3 LGALS3BP LGALS8 LUM LXN MACROD1 MAF MAGEA3 MAGEA6 MARCHF6 MCOLN3 MMP1 MNT
MVP MXI1 MZF1 NEAT1 NOP53 NPC1 NPC2 NPDC1 NR4A2 NUPR1 OGT ORAI3 PERP PLA2G2A PLCB4 PRKAR1A PROS1 QARS R3HDM2 RETREG1 RPL22 RPL28 RRAGD RSL1D1 SAT1
SDCBP SERPINE2 SERPINF1 SLC16A6 SLC19A2 SLC67A1 SLC6A15 SNHG32 SOD2 SPATA20 SQSTM1 STAT1 SULF1 SVIL TCEAL4 TFPI2 TGFBI TM4SF1 TPP1 VAT1 VPS13C VWA8 WDR45

Decreased expression (129):
ACAT2, ANP32E, ANPEP, ASF1A, ASF1B, ASPM, ATAD2, ATG5, AURKA, AURKB, BIRC5, BUB1, BUB1B, C1orf115, CCNA2, CCNB1, CCNE2, CCNF, CDC20, CDC25A, CDC6, CDK1, CDKN3, CENPA, CENPE,
CENPU, CEP55, CLU, CSRP2, CTSZ, CXCR4, DDIT4, DLGAP5, DONSON, DSCC1, DTL, EGLN3, EMX2, ENPP2, ESPL1, ESR1, FEN1, FGFR3, FOXM1, GINS1, GINS2, GJA1, GLIPR1, GMNN, GTSE1,
H2AX, H2AZ1, HELLS, HMGB1, HMGB2, HSPA14, IGFBP3, ITGAE, KCTD12, KIF11, KIF15, KIF18B, KIF20A, KIF4A, LIN28A, LMNB1, LMNB2, LPL, LRRC17, LTF, MAD2L1, MARCKS, MCM10, MCM4, MCM5,
MCM6, MELK, MIS18A, MKI67, MYBL2, NANOG, NCAPD3, NCAPG, NCAPG2, NEK2, NLRP2, NRGN, NUSAP1, OIP5, ORC1, PBK, PLOD2, PODXL, POLE2, RAD51, RAD51AP1, RAD54B, RFC4, RGS2, RRM2,
SELENOT, SEPHS1, SHCBP1, SNRNP25, SNRPB, SPC25, SRGN, SRSF3, SRSF7, STMN1, STRA13, SUB1, SUV39H1, TACC1, TACC3, TF, TIMELESS, TK1, TMPO, TPX2, TRIP13, TSPAN13, TTK, TUBG1, TYMS,
UCHL1, VDAC3, YKT6, ZWINT
